Patient-Derived Hk-374 Radiation Onc201 GSE153982 2
Homo sapiens, Enrichr library RNAseq Automatic GEO Signatures Human

Study: GSE153982
Set type: genes differentially expressed between conditions of a GEO RNA-seq study

Up-regulated or higher (250):
AARS1, ABCA1, ABCC3, ABLIM3, AC138969.4, ADM2, ADTRP, AJUBA, AKNA, AKR1C1, AKR1C2, ALDH1A3, ALDH1L2, ALDH3A1, ALDH3A2, AMIGO2, APOL6, ARHGEF2, ARL4C, ARL4D, ASB1, ASNS, ASS1, ATF4, AVPI1,
BGN, BLTP3A, BMP6, BTG1, BTG2, CADM1, CARS1, CBS, CCN3, CCNB1IP1, CCND2, CCPG1, CD55, CDKN1A, CEBPB, CEBPG, CES1, CES2, CHAC1, CITED2, CLEC2D, CLGN, CLMP, CSTA, CTH,
CTSL, CXCL8, DDIT3, DDIT4, DLX2, DUSP1, DYRK3, EEF1A1, EEIG1, EIF1, EIF1B, EIF2S2, EIF4EBP1, ELFN1, ENPP2, EPAS1, EREG, ERN1, ESRP1, F3, FADS3, FAM167A, FAM43A, FDXR, FGF2,
FGF21, FLYWCH1, FOXQ1, FST, FSTL3, FTH1, FTL, FYRD1, GABARAPL1, GADD45A, GALNT12, GARS1, GCC1, GDA, GDF15, GHITM, GLI1, GPT2, GRHL3, GSDME, GTPBP2, GZF1, HERPUD1, HKDC1, HMOX1,
HSPA9, IARS1, IDH1, IFRD1, IGDCC4, IGFBP1, IGFBP4, IGFBP6, IGFN1, IL13RA2, IL1A, IL1B, IL1RN, IL20RB, IL36B, IL36RN, INHBA, INHBE, ITGA11, ITGB3, JARID2, JDP2, KCNG1, KCNJ2, KITLG,
KLF5, KLHDC7B, KLHL5, KRT14, LARP6, LRRC75A, LURAP1L, MARS1, MDM2, METRNL, MGST1, MKNK2, MMP1, MMP14, MOCOS, MTHFD2, MTRNR2L1, MTRNR2L11, MTRNR2L12, MTRNR2L6, MTRNR2L8, NARS1, NECTIN4, NFE2L1, NID2,
NINJ1, NMNAT2, NPTX1, NTN4, NUPR1, OLFM2, OPTN, OSBPL6, OSCAR, PAPPA, PAPPA2, PCK2, PHGDH, PHLDA3, PID1, PLEC, PLK3, PMS2, PODXL, POU2F2, PPP1R15A, PRKAB2, PROSER2, PSAT1, PSPH,
PTGES, PTGS2, PTP4A1, PTPRM, RAB39B, RAB3IL1, RBCK1, RCN1, RND3, RNF187, RP11-495P10.9, RP11-705C15.2, RPLP0P2, SARS1, SCG5, SEL1L3, SEMA6D, SERPINB2, SERPINE2, SESN1, SESN2, SHISAL1, SIPA1L2, SLC16A6, SLC1A4,
SLC1A5, SLC20A1, SLC30A1, SLC31A1, SLC37A2, SLC38A1, SLC3A2, SLC47A1, SLC48A1, SLC6A15, SLC6A9, SLC7A11, SLC7A5, SMOX, SNAI2, SNHG32, SOD2, SRGAP1, STC2, STK24, STRIP2, TCEA1, TCIM, TFPI2, TFRC,
TGFBI, TIMP4, TMEM132B, TNS4, TNXB, TP53INP1, TRIB3, TRIM25, TRIM8, TSC22D3, TTC39B, TUBE1, TWIST2, TXNRD1, ULBP1, UNC5B, UPP1, VASN, VDR, VGF, WARS1, XPOT, YARS1, ZIC2, ZNF185

Down-regulated or lower (250):
GDF11, CALR, LPIN1, MT-CO2, TM4SF18, NR2F1, IL7R, CDKN2C, SLC5A3, SPARC, STC1, MAML2, KAZALD1, PLK1, SRSF1, KIF18B, RACGAP1, LPCAT1, DLX5, EMILIN1, COL4A6, PDIA6, MARCKSL1, CDCA2, FGF11,
CHRDL1, CABLES1, SPRY1, DPYSL3, MT-ND4, NCAPG, MGAT5, HK2, FAM20C, IGFBP5, MLEC, CORO1C, PRR11, MANF, F2RL1, NETO2, BHLHE40, IGFBP2, MVK, FADS2, MSN, ST8SIA5, TGFB3, COL5A2, VSNL1,
CCNB2, TIAM2, PDIA4, ADAMTS3, BIRC5, LZTS1, NPTX2, NT5DC3, NCAPD2, PGAM1, MOXD1, ANLN, RNF145, SCARA3, C11orf87, PREX1, CDK2, SH3RF2, NCAPG2, SMAP2, LRRC17, CNN3, SFPQ, WWTR1, INCENP,
COXFA4L2, CKB, SLC26A9, TEK, TUBA1B, SYTL5, SERTAD4, NREP, GEM, FRMD4A, FEN1, COL13A1, MAGED1, SYNPO, PTMA, ADAM19, FRMD5, KIAA0040, PKM, PDIA3, GYS1, DDIT4L, SPRY4, CCDC80, CGNL1,
TPX2, UBE2C, SQLE, VIM, DHCR24, DPF3, KPNA2, NEK2, IL17RD, SOX9, COL1A2, SLC2A1, SUN2, ISLR, TK1, C1orf198, TUBB3, SACK1D, GSN, SOX2, WEE1, LMNB1, BTBD3, RRM2, TAGLN2,
MT-ND5, ADAM12, P4HB, BNIP3, ENO2, MT-ND6, SHROOM2, IQGAP3, PHF19, PPFIA4, NTRK2, HJURP, TP53INP2, PFKFB3, ACTG2, PTTG1, ALDOC, ACAT2, NES, STIL, SLC1A3, RASL12, RARB, TRIB2, BUB1,
LMNB2, ZNF503, COL1A1, BAG3, AURKA, MKI67, PIMREG, PRKCH, MC1R, NCAPH, ABHD2, KIF2C, TPI1, DHFR, PAM, CDC20, FDPS, PLOD1, COL8A1, PGK1, ENO1, LDB2, LSS, LCTL, CIT,
KIFC1, SLFN11, LGR6, PFKFB4, PFKL, NUSAP1, SHCBP1, PRC1, FOXM1, HSP90B1, GTSE1, NDC80, LONRF2, CENPA, C10orf90, ESPL1, CCNB1, KIF4A, KANK1, LDHA, TM4SF1, MT-CO1, PRDM16, MT-CO3, CCNA2,
CRYBG1, FOXG1, MID1, TSHZ1, PTN, NHSL1, CDCA8, STMN1, KIF20A, DEPDC1B, PMEPA1, SPAG5, TMPO, SPTAN1, SCD, ZIC1, MFSD1, KIF23, SLC6A6, KIF11, PPIB, MT-CYB, ZWINT, CTNNAL1, OPHN1,
HIVEP3, TMEM45A, RGS4, UHRF1, PSRC1, SVIL, CA9, MRPS6, SIX1, CDCA3, SRSF3, ANXA6, SRSF2, TACC3, NEFL, FSCN1, TUBA1A, NEDD9, HMGB2, BUB1B, PEG10, ITPRID2, JUP, TDP1, CSRP2
